Organism: Mus musculus (genes given as human orthologs)
Source: Harmonizome dataset GEO Signatures of Differentially Expressed Genes for Gene Perturbations
Set type: gene perturbation
Association: gene-gene associations by differential expression of gene A following perturbation of gene B
Measurement: gene expression by microarray

Increased expression (242):
ABCA13 ACTN4 ADAM20 AKAP14 AMBP AP2S1 APEX1 APH1A APOBEC1 AQR ARHGEF19 ARL8B ARMCX2 ATF3 AVIL AXL B4GALT2 BCAM BET1 BLVRB BMP2 BST1 CACNB3 CACNG1 CAMP
CASTOR2 CCDC137 CCDC158 CCDC85B CCK CCL17 CCR9 CD3D CD53 CDC42SE1 CDCA7L CHCHD3 CLEC4D CNDP1 CNGA4 CNPY2 CP CPA3 CPVL CREG2 CRIPT CSTB CXXC1 CYP27B1 DCTN6
DDI1 DFFA DHTKD1 DMAP1 DNAAF6 DNAJA4 DNLZ DUSP1 DUSP7 DUT DYNLT4 ELAC2 ELANE ENAM ENO2 ESR2 FABP12 FAM133B FAM171B FAM3D FGL1 FLJ22184 FNTA FOLR2 FOS
FOXC1 FPGS FPR1 GABRR1 GALC GDF5 GNS GPAT3 GPX1 GTF3C6 GTPBP10 GUCA2A HCN1 HHIPL2 HIPK3 HMX2 HNRNPM HSD17B10 HSD17B2 IFNG IGSF21 IL25 IL31RA ITFG1 JUN
KCNA5 KCNC2 KCNE3 KCNH7 KCNT2 KDM1A KHDC4 KIF28P KLRD1 KRTCAP2 LCN2 LEFTY2 LEO1 LIN28A LIN28B LMAN1L LNPEP LOC101928761 LOC102723899 LPCAT3 LURAP1L LYZL1 MAGEA11 MAPRE1 MBD3
MCTP1 MDH1B MFGE8 MGARP MINPP1 MIXL1 MMP13 MOG MOXD1 MPEG1 MRGPRF MYO3A MYO5A NAA40 NCAPG NEUROD6 NICN1 NOC2L NPFFR2 NR0B1 NR1H2 OGFOD2 OGN OSBPL3 OTOP2
OTP OXR1 PADI3 PALD1 PDE1B PERP PGF PHACTR3 PIGN PLA2G4E PLG POF1B PPM1A PPP1R15A PPP1R36 PRICKLE2 PRSS54 PTPRZ1 RAB1B RANGRF RAPSN RASL11A RGS7BP RHEB RNF130
RPA1 RPA2 RPS7 RTN4RL2 RUNDC3B S100A4 SACK1F SASS6 SATB2 SCN11A SCNN1B SEPTIN2 SERPINA7 SERPINF2 SH2D4B SH3GL1 SLAMF6 SLC15A5 SLC26A2 SLC38A5 SLC6A13 SLCO5A1 SPATA25 SPATA7 SPINK1
SRXN1 STOX1 STT3A STX7 TANK TEX22 TFPT TGIF1 TGM2 THOC3 TIMM10 TMBIM6 TMEM117 TMEM169 TMOD2 TMPRSS4 TMTC1 TP53INP2 TRABD2B TRAIP TRIM44 TRIM63 TRIP11 TWIST1 TYW5
UACA UBP1 UCHL1 UFM1 UFSP1 ULK1 USP48 VIRMA VPS26B VSIG10L VSIG8 VSTM2L WDR75 WIF1 WNT2 ZFP69 ZNHIT6

Decreased expression (220):
SLC22A24, RIPPLY2, BCAT2, STMN2, MAL2, ASNSD1, EGLN3, SVOPL, ADH4, MYH7B, TP53TG5, PIANP, MUC15, H4C9, FIZ1, NRL, FEZ1, SYCP3, POLL, C8G, FRMPD2, OOSP2, CPA2, ARL10, FITM2,
MFN2, CYTL1, MAP7D1, STYK1, LCAT, SIX1, HS3ST6, BANP, SEMA3G, ZNF169, FAM117B, CDH9, OLFML1, PARP1, CCDC110, POSTN, CEP128, PRKAR1A, WNT6, NDP, PDCD2, RGMA, ZIC2, FGF14, LURAP1,
ASTE1, LRFN4, GRAMD1A, GABARAPL1, TMUB1, VPS37C, GTF2F1, PHF21A, CDC34, USE1, HOXA5, IFNLR1, SRSF10, RBM46, SMARCC1, CBLN2, MYO7B, RRAGC, ENKUR, PAH, CBX7, NKAPL, NT5C1B, MPC1, CDH2,
CHD9, UGGT1, GPR37L1, TOX3, VIM, TMEM190, BRCC3, FABP6, GSR, RHOQ, TRHDE, LOC100507656, RIPK2, NSD3, SPTB, AIPL1, DHX34, SHISA2, AGTR2, FLYWCH2, NR2E3, ARHGDIG, UFL1, CLPTM1L, RRP36,
ST8SIA1, FKBP3, PRRC2C, AREG, VPS16, QTRT1, ELMOD1, LOXL2, CNGA1, BPIFA3, DEPDC7, ERICH6B, ILDR2, LANCL3, GRB2, PYGO1, BACH2, TCEA3, VTI1A, CYP2C9, NEGR1, ZC3H12A, KIF18A, SERPINB4, NCMAP,
UPP1, CST6, RDH10, NSDHL, KLKB1, VSTM5, CCR8, GRHL3, PGK2, GBGT1, TTYH2, PCNP, DBNDD1, DEGS2, SLC10A1, CNTN6, DPEP3, NOP14, TBCC, RLN1, LYPLA2, SULT1E1, ST7, SIGLEC8, DHRS13,
CCT8L2, ZNF329, SERTAD2, TSPAN9, OR5D16, ANXA7, RALGPS2, CS, ADAD1, FMO2, CDK12, XTBD1, FEZF2, SCYL3, WDR36, GLIPR1L2, COL10A1, MYBPH, POLR3C, NDUFAF1, CST5, ENGASE, COL15A1, KCNH3, FAM107B,
CSNK1G2, RHAG, RETNLB, IMMP1L, SMG5, LSM10, ELOVL5, POPDC3, NUP153, IQUB, APOBEC4, PGPEP1, KLHL26, VNN1, HAS3, EXOSC10, ZFX, TSSK2, STX6, MIX23, TTC19, EGR4, ARHGAP29, BPIFC, PKD2L1,
SLC6A7, TMEM130, FASTKD4, MMP19, FAM169A, SOAT1, WBP1, NLGN1, MARCHF11, ADPGK, FHAD1, FXR1, CHST6, GPR151, SLC1A7, FSHB, C9, PRR5, CYB561A3, WBP2

Gene list: FURIN_Deficiency_GDS3512_568_mouse_T-cells
Study: GDS3512
Link: http://www.ncbi.nlm.nih.gov/geo/query/acc.cgi?acc=GDS3512
